CPC013 ASC 24H-BRD-A43087975-10.0
Homo sapiens, Enrichr library LINCS L1000 Chem Pert

Set type: genes differentially expressed after treatment with a drug or compound
Resource: https://clue.io/

Up-regulated or higher (50):
- DNM1L (dynamin 1L)
- EDA2R (ectodysplasin A2 receptor)
- LAMB4 (laminin subunit beta 4)
- RGS5 (regulator of G protein signaling 5)
- NENF (neudesin neurotrophic factor)
- OPRM1 (opioid receptor mu 1)
- RPL18 (ribosomal protein L18)
- SLC26A1 (solute carrier family 26 member 1)
- CCP110 (centriolar coiled-coil protein 110)
- GPHN (gephyrin)
- ATP1B1 (ATPase Na+/K+ transporting subunit beta 1)
- MEIS3P1 (Meis homeobox 3 pseudogene 1)
- RREB1 (ras responsive element binding protein 1)
- LAX1 (lymphocyte transmembrane adaptor 1)
- HUNK (hormonally up-regulated Neu-associated kinase)
- PKLR (pyruvate kinase L/R)
- SOX11 (SRY-box transcription factor 11)
- HNRNPA3 (heterogeneous nuclear ribonucleoprotein A3)
- MLEC (malectin)
- EXT1 (exostosin glycosyltransferase 1)
- CDK16 (cyclin dependent kinase 16)
- ITGA2B (integrin subunit alpha 2b)
- REEP4 (receptor accessory protein 4)
- TMT1A (thiol methyltransferase 1A)
- CACNA1I (calcium voltage-gated channel subunit alpha1 I)
- GAPDH (glyceraldehyde-3-phosphate dehydrogenase)
- BBIP1 (BBSome interacting protein 1)
- USP15 (ubiquitin specific peptidase 15)
- HMOX1 (heme oxygenase 1)
- NPEPL1 (aminopeptidase like 1)
- TDRD3 (tudor domain containing 3)
- WNT7A (Wnt family member 7A)
- PRX (periaxin)
- YRDC (yrdC N6-threonylcarbamoyltransferase domain containing)
- ETF1 (eukaryotic translation termination factor 1)
- WSB2 (WD repeat and SOCS box containing 2)
- NCR3 (natural cytotoxicity triggering receptor 3)
- NR0B2 (nuclear receptor subfamily 0 group B member 2)
- HBB (hemoglobin subunit beta)
- XK (X-linked Kx blood group antigen, Kell and VPS13A binding protein)
- RPA1 (replication protein A1)
- DNAJB2 (DnaJ heat shock protein family (Hsp40) member B2)
- SYTL2 (synaptotagmin like 2)
- NBR1 (NBR1 autophagy cargo receptor)
- HUS1 (HUS1 checkpoint clamp component)
- PHKA1 (phosphorylase kinase regulatory subunit alpha 1)
- JUN (Jun proto-oncogene, AP-1 transcription factor subunit)
- MPZL1 (myelin protein zero like 1)
- PPIA (peptidylprolyl isomerase A)
- MAP2K2 (mitogen-activated protein kinase kinase 2)

Down-regulated or lower (22):
- MAPKAPK2 (MAPK activated protein kinase 2)
- APRT (adenine phosphoribosyltransferase)
- CD8B (CD8 subunit beta)
- ZNF821 (zinc finger protein 821)
- BTBD7 (BTB domain containing 7)
- ARHGAP15 (Rho GTPase activating protein 15)
- ZNF83 (zinc finger protein 83)
- AKR1C1 (aldo-keto reductase family 1 member C1)
- HLA-DOA (major histocompatibility complex, class II, DO alpha)
- GPER1 (G protein-coupled estrogen receptor 1)
- ZNF862 (zinc finger protein 862)
- CENPM (centromere protein M)
- AHCYL2 (adenosylhomocysteinase like 2)
- BIN1 (bridging integrator 1)
- GEMIN7 (gem nuclear organelle associated protein 7)
- BTG3 (BTG anti-proliferation factor 3)
- ERG (ETS transcription factor ERG)
- CEBPE (CCAAT enhancer binding protein epsilon)
- RECK (reversion inducing cysteine rich protein with kazal motifs)
- CPNE6 (copine 6)
- CDC40 (cell division cycle 40)
- ARTN (artemin)
